Organism: Homo sapiens
Source: CM4AI KOLF21J CRISPRi Gene Perturbation Atlas, Harmonizome

Up-regulated genes (244):
PPME1, SPMIP9, STING1, MAB21L1, SIGLEC15, RHCG, THBD, SPATA25, TFAP2D, OR52H1, SRL, NUP188, SLC35D3, GPR55, TREX2, VWA5B2, AMER2, TRPV5, TRPM5, CLDN10, OOSP1, PLIN3, ADRB2, ITGAX, GK3,
PKP3, ORC6, BSX, HPRT1, TNS3, MPEG1, S100B, CYLC2, PF4V1, OR2A25, SLC4A1, HPCAL4, ANXA1, BTN1A1, ZNF541, SLC7A4, TEX38, FAAP100, HLA-DQB2, ZMAT5, PTGER1, MRPL47, STIM2, TMEM167B, CST7,
UBIAD1, PRAP1, GOLGA8J, RNASE13, PBOV1, H2BW2, FRK, MAP1S, EOMES, KIAA1755, SETSIP, AMPD1, CXorf58, C4orf36, NGRN, OLIG1, ANKS4B, WEE2, CPB1, WDR64, SLC35G6, SLX1A, PCDHB7, TMEM121, PDCD10,
MRGPRX3, DSG1, OTP, MAGEA3, GFPT1, ZNF91, CETP, ARHGAP45, CADM1, GMCL2, UGT1A8, IL40, EDAR, CYP4F12, PTPRH, BPIFB2, SLC30A5, TMEM45B, CAMK2D, TNFRSF18, SP6, DMRTB1, VIM, SMIM23, CSAG3,
RPS5, TOP1MT, GRXCR1, C2orf66, EPHB3, TWSG1, SPINK4, ZNF534, SRGN, MAB21L3, LHFPL7, TP53, IGFL3, CLEC4G, GPR151, MEIS2, EVC, CER1, CD46, TEX12, MYF6, TMEM40, SP100, LOC124901449, TRIM10,
CASP4, MAP3K10, PPP1R3D, PKD2L1, CAPN14, ANXA2R, CCDC141, GDI1, SLC6A4, CFAP299, TMEM273, TNR, ASB15, UROC1, HIGD1C, PNLIPRP3, ZBED6, FAIM2, EGFLAM, HIKESHI, BPI, PIP5K1C, CLDN2, GATA6, FNDC9,
NR1H4, ITIH5, PPP2R5E, ZC3H12D, ZNF99, NPIPB12, NPIPA9, GPRASP3, STARD5, HNF4A, OR10G3, ZNF133, ABCA8, NHSL1, ACKR1, DUXA, RBMX, HHIPL2, DLK2, CCN3, COX8C, SERPINA11, ROM1, CHRNA6, OLFM4,
TMEM126A, SSTR1, ZNF223, TRIM74, HES7, SPATA22, OSGIN1, PRDM13, LY6H, MMGT1, MEIOSIN, LITAF, RPS8, LYST, PATE2, CD28, OR1M1, ZAP70, STOX2, OIT3, PIGG, TIPE2, CNTN5, ARL5C, GOLGA8T,
PITX2, PTCRA, LGALS12, PAX6, SAA2, SLC71A2, LIX1, PRR18, CFC1, RXRG, TRAF3, C4B, CHRDL2, MECR, ANKRD62, ZNF583, RGS5, MED7, NMT1, R3HDML, ETS1, HMGCS2, SUN3, SAAL1, PRDX2,
H4C13, RRP8, NDC1, ZNF444, LRRC74B, MTMR2, BLNK, ITGAL, PLCL2, OR1B1, ITGA11, ADAT3, CALM3, GNAT3, RASIP1, NKAP, UMOD, DYNAP, CIMIP3

Silenced gene: PAQR3
